Set: CPC008 A375 6H-BRD-K64058329-10.0
Species: Homo sapiens
Database: Enrichr library LINCS L1000 Chem Pert
Set type: genes differentially expressed after treatment with a drug or compound
Resource: https://clue.io/

Up-regulated or higher (16):
CHRNG, XK, IQCH, CYP3A43, PTK2B, CENPN, ITGA2, CASKIN2, PAIP1, DHRS12, AKAP13, COTL1, ST6GAL1, CTAGE11P, ILK, ASMT

Down-regulated or lower (27):
- ANAPC5 (anaphase promoting complex subunit 5)
- BCKDHB (branched chain keto acid dehydrogenase E1 subunit beta)
- BTF3P11 (basic transcription factor 3 pseudogene 11)
- CUX2 (cut like homeobox 2)
- GREM2 (gremlin 2, DAN family BMP antagonist)
- HAX1 (HCLS1 associated protein X-1)
- IQCC (IQ motif containing C)
- ITGB5 (integrin subunit beta 5)
- KLHL27 (kelch like family member 27)
- NRP1 (neuropilin 1)
- PARD3 (par-3 family cell polarity regulator)
- PLA2G2E (phospholipase A2 group IIE)
- POLR1HASP (POLR1H antisense, pseudogene)
- ZNF79 (zinc finger protein 79)
- ZNF839 (zinc finger protein 839)
- ZNF84 (zinc finger protein 84)
- ZNF93 (zinc finger protein 93)
- ZNHIT1 (zinc finger HIT-type containing 1)
- ZNRF4 (zinc and ring finger 4)
- ZP2 (zona pellucida glycoprotein 2)
- ZPBP (zona pellucida binding protein)
- ZRSR2 (zinc finger CCCH-type, RNA binding motif and serine/arginine rich 2)
- ZSCAN12 (zinc finger and SCAN domain containing 12)
- ZSCAN16 (zinc finger and SCAN domain containing 16)
- ZYX (zyxin)
- ZZEF1 (zinc finger ZZ-type and EF-hand domain containing 1)
- ZZZ3 (zinc finger ZZ-type containing 3)
